Organism: Homo sapiens
Source: Harmonizome dataset Carcinogenome Chemical Perturbation Carcinogenicity Signatures
Set type: small molecule perturbation
Association: gene-small molecule perturbation associations by differential expression of gene following small molecule perturbation
Measurement: gene expression by L1000 assay

Increased expression (1000):
WIF1, MAMLD1, CNPY3, PTGS2, PPARG, SSBP2, DNAJB14, COL11A1, CDH11, RFPL2, CACNB4, TAF11, DPM1, MPC2, RBPJL, CGRRF1, CTRC, RFPL3, PRSS23, TBPL1, PCDHGA8, TVP23B, APOC1, CD1B, MS4A5,
SLC24A4, MEA1, PRAMEF26, VLDLR, CHRM5, INSL3, GUCY1B1, APOE, BTN2A1, CELA3B, GFPT2, SLC13A4, GABRR2, CUZD1, SLC29A3, STRA6, ZNF34, CNPY3-GNMT, ZIM2, SLC35B1, TCTN1, SLC6A5, PARM1, ZNF280B, TLR5,
CELA3A, GTPBP8, FRMD1, RSPH6A, UNC5C, RGS9BP, ZNF154, PTK7, NECAB2, NFKBIE, NID2, ADAMTS3, ENTREP2, GABRB2, KCNJ8, RAB36, DGKI, GRIN2A, CRYGA, RHOBTB1, HTR1B, GLRA2, IAPP, GABRP, KCNJ9,
SPAM1, SLC5A7, TAS2R4, GABRA3, PRKG2, NME5, FSCN3, PRAMEF12, HSPA1L, SCTR, KRT33B, CA7, SERPINI2, CPED1, SCN2A, PRR7, MTM1, CAMK1G, CXCR4, CCDC87, SLC1A6, GGTLC1, PDE1B, GPR6, GABRG2,
WNT2B, GPR3, GML, ISOC1, TCEAL1, CIDEC, PIK3C3, CTNNA3, GLB1L, SLC28A3, PRND, TNFRSF11B, ACKR2, TBL1Y, GSTCD, RRH, KHDRBS2, TRAPPC11, ODF1, BTN1A1, ZNF235, HPCA, CELA2A, CAMKV, CHIT1,
NME8, DCHS2, CMC4, RBP1, TRPC3, ZPBP, GRM7, C5, IL1RAPL2, USP2, AKAP5, SUSD4, RNF5, CNGB3, SDHD, PMFBP1, MAP3K19, CCIN, DCAF4, TNMD, SETD6, CCT6B, CTRB2, INHA, SCN9A,
RECK, N4BP2L1, SLC9A2, STXBP3, KCNC3, PNLIPRP1, TCEANC2, NDST2, NMBR, BECN1, ATG10, SLC16A10, HOXD1, GFI1, PLAAT4, DYNC2LI1, CHRNA2, TFDP3, PHOX2A, IL3, FGF22, MTSS2, LRP6, UBASH3A, ACSM3,
LYN, ZNF442, NUP54, PRR14L, CHRNB3, RABGGTB, SOX2, CD40LG, EDA2R, PRLR, UTF1, IL37, GRM6, CPA1, OR52A1, RGSL1, NOD1, DTX4, PLA2G1B, BICRAL, SLCO3A1, CCDC30, SLC14A2, CHRNA3, GPR52,
DEPTOR, GPR21, CST8, CLPS, ZFP2, CATSPERG, TAF5, SSX3, TBX6, GRM5, OVGP1, MPP2, GRIN2B, ZNF669, VAV3, CLEC7A, EFHD1, AGA, CHAC1, GPR63, ZIC4, PACC1, CD33, DOK5, CLK4,
EFCC1, H2AP, ITGAX, MROH7, AGL, BZW2, SMIM41, RPA4, DNAAF3, SMNDC1, KCNC1, ZNF778, KCNK5, TMEM212, KISS1, HTR1E, TAS2R8, IL11, OR12D2, ANAPC10, OR1A1, RASL11B, ANGPT4, GABRA1, VTCN1,
ACR, CCDC177, HNRNPCL1, PKD2L1, EPPIN, SLC25A14, CNTNAP3B, GFRA4, CD300C, DRD1, ZNF639, WNT3, CHRM4, BICC1, KCNA1, PPP1R9A, KRT37, RALA, LTK, CILP, MTNR1A, HYDIN, EOLA1, KCNA5, IL36A,
KCNAB1, SUPV3L1, ZNF451, PEX11A, GEMIN7, SPAG16, CCR8, SORCS3, LRIG2, ZNF253, ANKMY2, OBP2A, CTRB1, PRMT8, CDKL2, VAMP7, TRHR, CD96, ZNF223, CDX4, KCNIP2, BMP4, PZP, KCNE2, EEF1AKMT3,
NANOS1, CILK1, FGF16, MAP3K10, RECQL, G0S2, ZNF8, RAPGEFL1, TSPAN2, KCNJ14, SSUH2, CPB1, LOC122526780, FAABTP, NTAQ1, LOC102725023, SCRN1, KCNH1, ST3GAL5, NRG2, PKNOX2, CD83, RIT2, IGSF6, PDE6B,
GUCY1A1, RCVRN, CISD1, PRRG3, BTNL2, WT1, BET1, NPRL2, DRC8, YPEL1, SMC5, ELF2, MAPK10, PDE10A, PTN, GATC, CNNM4, PDE8B, P2RX6, DNAH2, NDUFA5, AMELY, RARS1, CPLANE1, TEX11,
DNAI4, PACRG, PCDHGA10, DNAI7, CEP192, HLA-DMB, IL4, CHRND, SYNDIG1, PPP1R2C, MMP27, SPATA31A3, PCDHB1, MAGEC3, SLC12A5, KCNH4, LGALS14, ANKH, NOL10, G6PC2, TMLHE, FGF3, CCDC7, KRABD4, IFT56,
IRAK3, PADI1, SLC22A13, WNT8B, PEG10, PSORS1C2, LUZP2, IGFBP3, CA5B, OPN1MW3, CD86, GUCY2F, GRIA3, VENTX, SYNGR4, DDX50, TASL, REXO5, GATA4, CYP2C19, ZNF124, THRB, PLA2G12A, GNG4, SLC66A3,
GDAP2, TEX13B, GATA3, CD48, CRYGD, POM121L2, SPMAP2, LRRC61, MYBL1, PDE12, RNASEH2B, PGLYRP4, BMP8A, EBLN2, CMKLR1, IKBKE, HMGN4, LYZL6, CNN3, ZFAND1, DPYD, KCNA10, HPGDS, ZNF280A, BRS3,
DMTF1, IGSF1, OPCML, CYP24A1, ZCWPW1, FRMPD4, PLSCR2, OR2B6, OR7E24, PNLIP, SIRPB1, PTGER2, KRT38, INO80D, MYLK, COL13A1, PSMA2, NTN1, JAK2, KRTAP5-3, HHLA1, CDC23, AMMECR1, CDK20, HNF1B,
GPR65, UNC13A, PRDM16, ZNF606, IL25, PARP16, IFT74, ELF5, CCDC70, CAMK2A, SLC35E2B, PIWIL2, PPP1R7, CTSO, STAT5A, RCBTB2, SLC9B2, OGFRL1, DDN, PPP1R3C, OR1A2, KRT32, HTR3B, ZNF287, ERCC4,
SIX3, GREB1, ZNF514, PPP1R1A, SERPINA6, ZNF239, FAM149B1, SLCO4C1, BAMBI, TYW2, TMA16, DHX32, CNGA1, XIAP, THOC1, PI15, PDE11A, GALNT8, IFNA10, GRPR, EFR3B, CRB1, KLRC1, KCNV2, RSPH14,
ARHGAP15, HEYL, TBC1D12, GJA9, MAP9, NANOG, CD1E, HSFX2, WNT16, DGKB, OR2S2, PRPS2, GPR75, SSPN, KSR1, NOVA2, CTRL, ITPKA, ASCL3, ZBTB7C, SYNPO2, IL7, TTC33, DIP2A, SCN3A,
RLN2, CRLF2, TIPRL, RANBP17, SUCO, SMURF2, OR5I1, DCSTAMP, KRT35, HTR2C, CD247, DGKH, OR7A5, PDYN, CCKAR, AMHR2, OCM2, ADAM20, CROT, RHBG, SGCE, MIMS2, RBKS, GABRG3, TTLL7,
ZNF529, ACVR2B, IFNW1, XRCC2, ZNHIT6, TSTD2, PRSS58, NEU3, TMBIM4, AP1AR, P2RY6, CAMK1D, PRKCQ, OR2H1, LMCD1, IRS4, ZFR2, DLGAP2, KIR2DL4, NR6A1, SYNGR3, IFT57, ADGRL2, GJD2, SSX5,
SLC17A2, RNASE12, PFKFB2, GHR, THBS3, EPB41L5, ADCYAP1R1, LRRC17, CDKN2A, GIMAP6, ZNF273, USP27X, PRKACG, METTL4, CORO2B, MAPK8, OR10C1, ADGRF5, SNAI2, STK38L, COPS4, IQCK, CFAP69, EXO5, ATF7IP2,
CELA2B, MLF1, PLEKHA1, SHOX, SMCP, HOXC8, DNAJB1, UBR2, PLAAT3, RASL10A, JRK, ANKRD37, NUDT11, BEAN1, DCAF13, PNLIPRP2, ARL4A, KIF17, HLA-DQB2, SPDEF, ABHD18, GJB4, ARHGEF38, CACNA2D3, OBP2B,
NTF3, CACNB1, CHMP5, LDHC, ZFP91, OR1G1, EYA1, FGF23, CIDEA, ALMS1, CD53, IFNA6, CNKSR2, GET1, OR2F1, SNRPB2, KIR3DL2, MAGEB1, PSG11, RINT1, ZSCAN9, SSX2, LOC128125814, SCAI, PMS2,
INTS14, TDRKH, ABI3BP, ODAD2, CPA2, FBXO3, NEK11, JUN, FBXL5, OTUD4, SRD5A3, CNNM1, MAP3K8, OVOL3, GCHFR, ADH5, GRM3, OLR1, PILRA, ADRB1, LY6H, ADA2, RDH8, BTN2A2, PRKCE,
IQSEC2, KIF25, SNTG1, SCN10A, MAGEH1, WNT5B, COL19A1, OPRM1, GABRQ, LARP6, CETN2, ZNF804A, PARD6B, KIR2DL5A, FXYD7, OR1D2, EMSY, SEMG1, BEST1, HLA-DMA, CD69, CHRNA6, ZKSCAN3, PCDHA6, GALR3,
TNP1, DHRS2, RPL10L, SIGLEC7, SLC30A4, TMPRSS5, HECW1, GABRA4, PRR11, RAPGEF5, TIGD6, TRPV5, OR1D4, BMP5, TREM2, HAUS2, MGAM2, TAF2, ZNF589, NELL1, MAGOHB, CNTFR, SEMG2, ZNF585B, BBS9,
GAD2, HHIPL2, MC3R, FMR1, CYLC2, CD160, ACRV1, KLHL35, AIPL1, PRDM5, IL22, IL21, NGF, TRPC7, TMEM143, ANKRD26, OPRPN, FGF20, SPRYD7, GPR50, MAGT1, ZNF26, PPM1A, NEUROD4, ZSCAN18,
NAA16, BAHD1, CHRNA1, IFNA16, COL1A2, H2BC15, HGSNAT, TAS2R3, FASLG, EPHB1, ZNF343, DHX40, CD244, GNG13, CCR5, ALPK1, CMKLR2, MYH7B, ANKS1B, ZNF132, TSNAXIP1, EFCAB6, CRBN, GPRC5B, ARHGEF9,
MYOC, KCNE1, CCDC40, TDRD1, KIR3DL3, HPRT1, DSCC1, BMP3, SOS1, FLRT1, DUSP21, FLCN, WRNIP1, FAM193B, ADAM12, TMEM254, IL5RA, ADCY10, ZNF260, CCRL2, MAPKAPK5, NR5A2, JPH3, SLC27A6, SPEF1,
ZNF44, FAM204A, ENOSF1, GDF10, BRME1, SYN3, HTR1F, SPART, PLXNA2, SRY, EIF3H, IFNA13, FRMPD1, WDR7, VPS50, PRKCG, DMRT1, GFRA3, CACNG1, LRIT1, FRMD4A, NLGN3, FGR, NEUROD2, CD28,
CETN1, TEP1, CD300A, GPR15, ZBTB43, SCN3B, SSTR1, CCL3L3, NPAP1, PLSCR1, DOCK10, MAGIX, CSDC2, SLC4A5, PKDREJ, HTR6, TLR7, FSTL4, ZNF76, RIBC2, CALCR, FNDC8, GPR4, ZNF551, MMP7,
GPR31, MTMR7, GIPR, RGS4, SEMA4G, PIGA, RPE65, ACTR3B, CARD14, ADPGK, SLC4A8, SAPCD1, ZNF155, EFR3A, LHCGR, GBX2, WNT11, SLC4A1AP, PARP8, CFAP74, DZANK1, VDAC3, ABCC10, SLC6A12, CCL2,
DUSP11, ADSS2, HS3ST3A1, FRS3, TCP10L, OR10J1, INS, HSPA6, ZBED8, GPN3, PRH1-TAS2R14, NIPSNAP3B, RAB40A, MKNK1, IFNA5, GCNT4, NCR1, PODNL1, TULP1, CARD9, CYP2F1, GHITM, CRYBB1, PHEX, PAIP2B,
MPPED2, PTPN7, NAA11, CMA1, GRK4, ZNF337, CENPS-CORT, LOC128966570, CD58, ADAM30, MSANTD2, ONECUT2, GPR135, TBX19, ENDOU, OR11A1, H2BC3, PCDHA2, SPX, SOX3, DNAH3, TBL2, BIN2, PRDM11, HCN4,
PPIAL4H, GSTA3, SOX21, PLA2G7, LGALS12, TRIM13, SLC22A2, TRMT11, DLGAP1, MED31, OR2H2, CSF1, CRHR2, OR1E1, PPT2, CRNKL1, MRLN, MC5R, PLAAT2, SYN2, IDS, CHRM2, NHLH1, KIR2DS4, UPK3A,
KCNIP1, IL5, RRAD, MYO3A, TPK1, IFRD1, TAS2R1, AKAP4, USP29, EPHA5, TEX12, PBOV1, CER1, TNP2, FLT4, GPR22, CCDC102B, ETV3, RNF146, DRP2, PDE8A, BMPR1A, RNF17, SLC25A16, SLC24A3,
RLN1, CASP6, SCN2B, LRRN2, CCT8L2, PCOLCE2, HIGD1B, TLX3, RPL5, TSSK1B, ZNF354A, OR3A3, RXRG, ICE2, NUP153, EFHC2, ZBTB35, CDADC1, CBX2, GTPBP10, STEEP1, NIBAN1, FCGR1A, CD207, NPHP1

Decreased expression (568):
TUBA4A, CCNB1, NPDC1, MT2A, HMG20B, AKT1, KRT14, RPS6KA1, SNCA, CANT1, PLOD3, STXBP2, GFUS, CARMIL1, ETFB, CD81, CSK, PFN1, LOC112694756, MSN, MT1X, PCCB, HSPD1, FPGS, PLK1,
TRPM4, ATP6V0B, CNN2, NT5DC2, STUB1, TKT, ABCF3, KDELR1, ZYX, CARM1, RBM42, SEC61A1, TGFBR2, MGAT4B, SORBS3, SLC7A5, ACTN4, SHC1, SCARB1, ATF5, PLCB3, GRINA, AMDHD2, FURIN, PNPLA6,
CDK6, EIF4G1, WASHC4, TRAP1, KIF2C, CBR3, DYNC1H1, PAF1, TWF2, MTA1, GNB2, CD320, HRAS, ATP5F1D, GNAI2, ILK, TBC1D16, ARPC4-TTLL3, MYBL2, PAFAH1B3, FSTL3, BRMS1L, CDC20, VAT1, MAP2K2,
COG4, UBE2M, TSPAN4, CTTN, NAPSA, AXIN1, YIF1A, DDIT4, ECSIT, MICALL1, PLEC, POLR2E, MVP, POLD4, INF2, FAH, ERBB2, CD151, PRKCD, UBE2S, SF3B2, TLCD3A, ABCA7, TNIP1, TALDO1,
DNM2, RUVBL1, LIMA1, COL17A1, TUBB4B, R3HDM4, FLNA, PPP2R1A, UBA1, AATF, FLOT2, AURKB, NBEAL2, ACOD1, GSTP1, RPS6KB2, CLIP2, GAMT, MRPS2, ANXA3, PNKP, SMARCD2, RAC2, SF3A2, MYH9,
ENG, WDR1, CLTB, CDC34, PUF60, COL4A2, ARHGEF1, APEH, PSMD2, MAD1L1, MAPK3, TBC1D10B, MAP7D1, TACC3, TRIM28, ADAM15, CDC42BPB, TRIP10, AP2S1, RNF126, MRPS16, MISP, CIC, MYBBP1A, BSG,
PPP6R1, PTDSS2, ITGA6, SMTN, PTOV1, DOHH, SLC25A1, ARL6IP4, DNM1L, GAA, TFDP1, SBNO2, GPR137B, LRPAP1, RANGAP1, ANO10, GIPC1, RCE1, HSPG2, PRRC2A, MAGI1, ATP13A2, ZNF282, MVD, SSNA1,
NIPSNAP1, PGAP6, NQO2, TIMM44, UQCRC1, NDUFS7, PACS2, ITPRID2, ATP6V0C, TPRA1, TLE5, GNB5, NUDC, NR2F6, TPM4, IMP4, RBM10, PPFIA1, HSPB1, SH3BGRL3, TUBB2A, LRRC8E, ACTN1, KPNA4, ARFIP2,
EVL, NDUFV1, MYO1D, PODXL2, EGLN2, THOP1, TSR3, LRIG1, ZBED1, CRTAP, SRMS, PDLIM7, NOC4L, WASF2, ATG2A, F2RL1, KLC1, CDCA4, NAP1L4, SAC3D1, GYS1, CHMP1A, B4GALT2, MALT1, CEP170B,
SNAPC2, SLC35C1, RAB1B, IL36G, ATP5F1B, TSSC4, IMPDH1, SPATA2L, CAPNS1, NCLN, OXA1L, WDR62, NADSYN1, EDC3, MECR, TXLNA, MOAP1, KCTD5, RHOF, PROCR, EPHB4, DMTN, CYFIP2, GMDS, SCAP,
ERCC2, PTBP1, PTMS, TMEM115, RUVBL2, GMPPA, PM20D1, YJU2, PPP1R14B, NDUFS8, BIK, ACY1, OSBPL10, BLVRB, TRABD, H1-10, ELAVL1, PPP1CA, CCT7, TTC3, SH3GL1, MCOLN1, RAB25, REX1BD, ACOT7,
SIGIRR, MAZ, GADD45GIP1, SIGMAR1, SPOUT1, TAC4, XPO6, MAP1S, PSMD8, DGAT1, TOMM40, FKBP5, GAS2L1, IFITM3, HSPA1A, PKN1, ATP5PO, UBXN6, TOP6BL, CREB1, FAM174C, ACTR1A, CALR, FADD, LPCAT1,
ZNF358, EFNA1, CCL13, SLC67A1, RAB38, PPDPF, TSPAN1, TNFRSF1A, SF3A1, SMARCB1, MGLL, SMG5, SLC25A11, EIF3B, SH3D19, CES2, MAP3K6, DHCR7, LAMC2, ECH1, SGTA, SLC6A15, TBC1D10C, PPP1R13L, FTSJ3,
MRPL30, AP2M1, RHOT2, BOP1, CABIN1, ORMDL2, CDIPT, SNRNP35, ETS2, SPRR1A, RABAC1, FKBP14, CAVIN2, GLRX5, MAPKAPK2, ZNF219, DEAF1, JAG2, MST1R, CDA, GPS1, SKIC2, CLUH, SASH1, HACD3,
MAP4, TBCA, AAAS, MYO18A, SIRAL2, ANKFY1, EXOSC4, ATP6V0D1, HSD17B10, TMED3, GTPBP6, TYR, CTDSP1, NACC2, USF2, ZNF205, PIM2, ZNF574, GPC1, FADS2, HNRNPUL1, TSC22D4, ATG9A, SYNGR2, TIMM13,
DHX30, PLIN3, SUPT5H, MSL1, PIP4K2B, ABCB8, CENPB, HNRNPAB, CORO1C, HSPBP1, CHD3, INPPL1, SAFB, STAP2, ATOX1, GRHPR, LTBP4, COX6B1, ATP6V1A, CORO1B, JADE2, TUFM, UBTF, DUSP7, ARHGDIA,
ZFPL1, UNC119, CDK2AP2, RNF220, CA2, STIP1, CCND3, SERPINE1, SCAMP2, CARS2, SBNO1, SMPD4, EEF1A2, STX10, TBL3, RBM14-RBM4, KPNA3, TGFBR1, SHTN1, SLC9A1, NSMF, POLR3G, TMBIM6, ZDHHC24, GSK3B,
VWF, ECM1, RIPOR1, ATP6V0E2, FOLR3, PAQR4, UQCRFS1, CORO7-PAM16, ERCC1, SNX17, PMF1-BGLAP, SETD1A, DAPK3, CH25H, CCND1, CLN3, AEN, SPRR1B, DECR2, ANAPC15, PSMC5, SETD5, CD99, TNFRSF10B, CCS,
MAP4K4, U2AF2, TBC1D4, DDX54, MUS81, LTBP3, PWP2, SEC16A, WDR18, ECI2, RCOR1, ESRP2, CDK9, SPAG7, TLN1, PMPCA, BDH1, RCC1L, KIFC3, STOM, TMEM160, TMEM147, PPIP5K1, FGFBP1, TNFRSF14,
ESD, VAC14, SNRNP70, SAE1, BCR, RHOG, F2R, THRAP3, TATDN2, FHL2, LRP10, DCXR, ETHE1, TTLL12, HECTD3, MOGAT1, FARSA, DOCK6, VEGFB, PEPD, AGPAT2, MPDU1, IFRD2, NUCB1, ZNRD2,
PRMT5, YTHDF2, MCCC2, GMPPB, LHFPL6, POLR2I, VDR, AK6, BAD, LGALS7B, SLC39A4, ATRIP, ARID1A, LIG4, JPT1, SELENOP, TMEM214, CDV3, ARVCF, TTC38, IRF3, CAPN7, PSMD3, MRPL23, DPP3,
MED15, BORCS6, TPX2, CCL21, ST6GALNAC4, UQCR10, PCDHB16, GOLGA4, NFKBIA, LAMP1, PGLS, ERO1A, PLXNB2, ARHGEF16, CLPP, PALLD, MAPKAP1, SOD1, NEDD4L, HPS6, COX17, RXRA, RNF40, SREBF1, LRFN4,
RELA, KRT18, QDPR, WDR6, DPM2, OPLAH, BCKDK, PMP2, FAM50A, STXBP1, SSH3, TRIM25, NME4, IER3, SERPINB8, ANKLE2, NCOA6, MLLT11

Gene set: CRCGN017_MCF10A.WT.HP_24H:N21
trisodium 5-oxo-1-(4-sulfonatophenyl)-4-[(e)-(4-sulfonatophenyl)diazenyl]-2,5-dihydro-1h-pyrazole-3-carboxylate 11.21 um perturbation at 24 h in MCF10A.WT.HP (Carcinogenome)
